Organism: Mus musculus
Source: Enrichr library RNAseq Automatic GEO Signatures Mouse
Set type: genes differentially expressed between conditions of a GEO RNA-seq study

Up-regulated or higher (250):
Bbs9, Gas7, Atp11b, Nt5e, Plcxd2, Lrrc57, Prr14, Mamld1, Nrip1, Lbhd1, Rgs9bp, Crb2, Mapre3, Cc2d2a, Tpd52, Zan, Cd300a, Dyrk2, Snrk, Hsf2, Glul, Tln2, Gm15921, Laptm4b, Cep164,
Esrp1, Slc46a1, Sema3f, Ptpru, Tmem230, Rom1, Tlcd3b, Wfdc12, Tcp11, Ric1, 6430571L13Rik, Zdhhc5, H2bc6, Cfap184, 1810009A15Rik, Stk35, Plch2, Hook3, Eps8, Aff1, Dpf3, Gm5297, Mtfr1, Pgap1, Ndrg1,
Me2, Tob2, Spata1, Plpp2, Arhgap24, Glb1l2, Usp33, Alms1, Ppargc1a, Zdhhc7, Mtfp1, Cngb1, Plekhg3, Cpm, Slc17a7, Sarm1, Ppp3cc, Reep6, Zscan29, Zfp444, Rapgef5, Taok3, Gngt1, Tnfaip3, Cdan1,
Armc1, Mta2, Ivd, Rabgap1l, Macir, Cfap70, Scn4a, Sesn1, Fnip2, Man2a2, Kcnj14, Pdc, Cfap210, Tbc1d24, Ntm, Otx2, Tigar, Slc24a1, Katnal2, Tube1, Pip4k2c, Unc13b, Kcne2, Hook1, Rmdn3,
Trafd1, Pde6b, Cabp4, Mylip, Kdm3b, Timm44, BC023829, Pde6g, Crb1, Arsg, Jag1, Gucd1, Kirrel1, Lima1, Slc22a29, Esrrb, Unc119, Ctxn1, Atp6v0e2, Grtp1, Dmd, Ccdc126, Pde8a, Osbpl8, Gm7546,
Abcg1, Susd3, Mturn, Insm1, Vtn, Xiap, Dgke, Gfpt1, Uhmk1, Cntln, Abca13, Tgm7, Nrl, Rdh12, Fam161a, Klhl3, Rho, Kpna2, Mylk, Pla2g5, Guca1a, Ebpl, Gnat1, Pfkfb2, Fam177a,
Optn, Gramd1b, Rnf150, Camsap1, Chst3, Drd4, Epb41l2, Traf3ip3, Gpsm1, Suv39h2, Ybx3, Rs1, Arhgap26, Fam53b, Pdia5, Ctr9, Ranbp6, Tmem266, Pias3, Gucy2f, Rims2, Syne3, Polg2, Coxfa4, H1f2,
Arl3, Faim, Heatr5a, Jam2, Pla2g7, B4galt2, Agtrap, Pitpnm3, Slc25a25, Ap2a2, Ndrg3, Camta2, Osbp2, Gnb1, Cert1, Dnajc28, Tmem218, Aqp1, Fhod3, Hadhb, Slc9a5, Ctsf, Ptpn21, Msi1, Atad2b,
Rassf8, Impdh1, Rabgef1, Zfp385a, Stard7, Pm20d1, Fam149a, Epb41, Gnb5, Nim1k, Diaph3, Fscn2, Snta1, Rcvrn, Guca1b, Tspan7, Gas6, Hes5, Hilpda, Ccdc107, Fsbp, Nxnl1, Galnt10, Fam3c, Prph2,
Mier2, Prcd, Cnga1, Nr2e3, Mrpl49, Cacnb2, Kpna2rt, Pmm1, Abca4, Myrip, Nlk, Fam169a, Nadk2, H4c9, Ccdc24, Ccdc186, Vopp1, Cdr2, Slc16a1, Pcmtd2, Ifitm7, Herc3, Med13l, Phyhd1, Slc6a6

Down-regulated or lower (250):
Nfkbiz Sbno2 Oasl1 Nes Inpp5f Htr3a Dusp26 2810025M15Rik Igtp Irgm1 Ctsz B4galt5 Tgm2 Cd14 Gbp4 Parp14 Trim21 Tlr3 Slit3 Xaf1 Rigi Iigp1c Mt2 Cmpk2 Bcl6
Prr5l Synm Ripk1 Gadd45g Hmox1 Slc50a1 Gbp6 Nudt6 Clec7a Clec2d Socs1 Gbp7 A2m Ifit3b Sdcbp Map3k14 Pde3b Shisa5 Anxa5 Apobec1 Slc47a1 Nmi Socs3 H2-Q4 Ucp2
H2-T11-ps Cybb Adar Niban2 Bmp1 Ogfr Nampt Cd44 Map3k8 S1pr3 Parp12 F3 Axl Anxa3 Gm6548 Ifi35 Trim25 Tcstv1a Mlkl Herc6 P2ry2 Tapbp Pik3ap1 Dhx58 Rsad2
Pdpn Slc15a3 S100a16 Serpinb2 Zbp1 Irf8 Tor3a Stat1 Irf7 Gm5970 Maff Ltbr Rrbp1 Lama5 Il6ra Lif Jak3 Map4k4 Casp1 Col4a6 Plekhg2 Atp1a1 Atic Gars1 Pkig
Bag3 Iigp1 Akr1b8 Usp18 B2m Rnf213 Mov10 Fosb Spaca6 Tmsb4x Lamp2 Etv6 Flot2 Bst2 Slc14a1 CAAA01147332.1 Arid5a Clcf1 Serpina3n Phlda3 Ifit3 Egr2 Zfp36 Tnfrsf12a Ifi27
Skap2 Txnrd1 Lilrb4a Mideas Coro1a Lgals3bp Stat3 Psmb10 Osmr Zc3hav1 Adamts1 Gm43302 Flna Mcl1 Flot1 Steap4 Arpin Ptpn1 Msn Tars1 Myh9 Serpina3i Chrd Dtx3l Loxl4
Vwa5a Klf6 Stat2 Syt2 Junb Rnf114 Ifit2 Timp1 Slc16a2 Peg10 Ifi203 Jun Col16a1 Klf10 Arpc1b Znfx1 Hap1 Csf1 Asns Tpm4 Esyt1 Psme1 Tspo Il6st Relb
Oasl2 Mzt2 Ikzf4 Ifit1 Clic4 Rprm Actb Zfp92 Uba7 Npm1 Gadd45b Akt2 Gbp3 Mapk7 Ptp4a1 Clic1 Slc7a1 Irgm2 Tgfb2 Lyn Upp1 Tubb6 Clu Fosl2 Nfkb2
Tubb2b Smim3 Vcam1 Myc Eif2ak2 Cebpb Wfs1 Cd63 Cxcl16 Vasp Mospd2 Gng12 Grn Rtp4 Atf3 Ptgfr Ankfy1 Gbp2 Fgd5 Aen Ccnd3 Elovl1 Gbp11 Nme2 Myd88
Spsb2 Tlr2 Mitd1 Cd274 Irf9 Pros1 H2-K1 Oaf Ctsc Noc4l Cebpd Erap1 Pola2 Nlrc5 Onecut2 Mvp Psmb8 Fosl1 Oas1b Anxa7 Acsl5 Efhd2 Psme2 Dhrs1 Serping1

Gene list: Retinal Light High-Intensity Condition GSE146176 1
Study: GSE146176
